Organism: Mus musculus (genes given as human orthologs)
Source: Harmonizome dataset RummaGEO Gene Perturbation Signatures
Set type: gene perturbation
Association: gene-gene perturbation associations by differential expression of genes across RNA-seq samples from NCBI GEO
Measurement: gene expression by RNA-seq

Increased expression (385):
IRGC, MTDH, SIRPA, STAB1, SPATA13, CTSB, EIF5, RILPL2, PFN1, PDIA6, IFNAR1, CORO1A, C6orf132, SLCO4A1, TNFAIP3, UBASH3B, BTG2, ACSL5, CD164, ADAM17, TMEM119, PLAGL2, GTPBP4, HS6ST1, UBE2H,
BAZ1A, ATF3, RLIM, TREM2, RASAL3, IFNB1, PLXDC2, FPR1, TOX4, HCAR2, SLC7A8, AKAP13, RUNX3, BLTP3A, LYN, NCF1, DDX5, PPP4R2, SKAP2, FBXW11, KLRK1, GMIP, SMAP2, ANO7, ZSWIM4,
ARF1, ARPC4, CXCR5, PTAFR, P2RY12, C1orf162, SALL1, CYFIP1, DOCK2, SPDL1, PNPLA7, SELENOP, DNAAF3, EXOC3L4, USP8, ST3GAL6, SLC40A1, WAS, GPR31, PLEKHO2, SPINT1, ZNF496, UNC93B1, SLC26A1, MERTK,
COL27A1, NES, ARMC7, SMCR8, MYO9B, POU2F2, TRIB3, BCL10, RBPJ, UBE2D3, CLTA, PTPRC, SRGAP2, TMEM71, ASB10, LRP5, N4BP2L1, GUCA1A, SWAP70, SFPQ, FES, PPP1R18, TICAM1, SPPL2A, LPIN2,
ADAP2, CDKN1A, NIBAN1, ZNRF2, NFKBIZ, ITGB5, GNS, NOTCH2, ACP2, ZSWIM6, B2M, FURIN, NABP1, MFNG, EEIG2, CLIC1, ACTG1, COTL1, LCP2, CMTM3, ITGA6, ATF4, TRAF2, FERMT3, CAPZA1,
EIF4A1, CTSZ, DENND4A, B4GALT5, C1QC, EFHD2, MAN1A1, IL1R2, MAP3K8, RNF114, SLC11A2, SPI1, MEFV, UBE2J1, ARL4C, RIPK3, IRF5, TGFBR1, NEK6, MOB3C, ARID5A, CLN8, CH25H, NKG7, CYSLTR2,
FGD2, MCL1, INPP5D, SGPL1, TTC7A, HSPA8, ABHD12, SKIL, TATDN2, MYBPC3, TAF1D, SNX5, ACTR3, DUOXA1, RBM25, SDC4, PTGS1, GOLM1, C3AR1, SLC15A3, CRLF3, TGM2, PPP1R10, HLA-DOB, TANC2,
CFH, LGMN, FAM107B, NFE2L2, ZFHX3, ALAS1, GPR84, BTG1, CLINT1, LRRFIP1, IFNGR2, HLX, PLEKHO1, EGFL8, OLFML3, CSF3R, SH3BGRL3, LPCAT2, ARHGEF40, CFLAR, PRELID2, TOR1AIP1, UTF1, SELPLG, MGAT4A,
MIDEAS, RGS10, KDM6B, CACUL1, TBXAS1, RHOH, CLTC, APOBR, SLC38A12, PABPC1L, CARD11, TICAM2, ARPC1B, CSF2RB, UCP2, DOCK8, SASH3, IER3, ABCC1, SLC3A2, IKZF1, HIVEP1, LAPTM5, PIK3CG, ARPC2,
KLF10, CHD1, TPM4, CHD2, DDX6, PRDM1, OTUD1, SRSF5, IL2RB, MALT1, ARPC5, LCN2, LYL1, MYO1C, RASA4, ZDHHC5, RHOB, NLRP3, CTSA, ASTL, WDR26, CNDP2, PTBP1, SF1, HNRNPUL1,
SQSTM1, ARAP3, MEF2A, RCSD1, SERINC3, RENBP, CHD4, PRR33, SIPA1L2, RASSF4, STAT3, CD74, CCL17, EPB41L2, HCLS1, HAVCR2, JUNB, RPS27A, MYH9, DHRS3, ST6GALNAC4, ITPRIP, WASF2, FAM91A1, MLPH,
PNP, ITGB2, MTMR12, CRYBB1, ZMIZ1, TUBB6, BRD2, CX3CR1, MAP2K3, PPP1R15A, ZFP36, JUND, OPHN1, ARHGDIA, PPM1N, PFKFB3, GNA15, DGKD, ATP6V0C, NAB2, IFNAR2, IRAK2, ZFP36L1, AFP, SUSD3,
CSF1R, CDK12, GADD45B, PACSIN2, CEBPG, ARF6, BANK1, ICOSLG, DYRK1A, MARCKSL1, ZC3H12C, NARS1, SLC4A7, TGFB1, AIM2, DYRK2, GZMA, ARHGAP27, ARHGDIB, GPR35, TNIP1, TCIM, PIK3CD, CEBPA, MACF1,
ETS2, BCOR, ETF1, DDX3X, MYADM, TFEC, CTSD, PACC1, ABL2, UBE2F, SOWAHC, NDEL1, DIAPH2, EGR2, HDLBP, TNFSF14, N4BP1, IL10RA, AZIN1, GNA13, FGR, HPN, CDC42, HEXB, WHRN,
LCP1, BCL3, GSAP, SLC15A4, CD37, RALB, RRBP1, TMEM273, CD33, APBB1IP, ADGRE5, FBRS, NLRP1, NCF2, ITPRIPL2, GGTA1, EHD1, CSNK1D, CSF1, IER5, C9orf72, TPM3, FRMD4A, NHERF1, RPL10,
IER2, REL, SH2B2, PLEKHG6, TCIRG1, SDCBP, MYO1G, RAB8B, ST3GAL5, KDM2A

Decreased expression (436):
ABAT, ABCA2, ABLIM2, ACOT7, ACSL3, ADAM22, ADCY1, ADD1, ADGRL3, ADORA1, AGAP1, AGAP2, AGGF1, AGTPBP1, AHI1, AK3, AKAP11, AKT3, AKTIP, ALCAM, ANK3, ANKH, ANKIB1, ANKRD28, ANKRD40,
ANKS1B, ANO4, APBA1, APBB1, APLP1, APLP2, APOD, APP, ARAP2, ARC, ARHGAP21, ARHGAP23, ARHGEF10, ARHGEF12, ARHGEF28, ARMCX1, ARMH4, ARNT2, ASPA, ATG4C, ATRN, BCAN, BCAS1, BEX2, BHLHE22,
BICC1, BICD1, BLACAT1, C1orf21, CA2, CACNG7, CALM3, CAMK2A, CAVIN4, CBX5, CBX6, CCKBR, CDC42BPA, CDH2, CDK16, CDK18, CDK19, CDKL1, CDKL5, CDON, CELSR2, CFL2, CILK1, CIPC, CLASP2,
CLIP3, CLMN, CNP, COBL, COBLL1, CORO2B, COX6A1, CPE, CPLX2, CREBRF, CREG2, CRY2, CSRP1, CTNND2, DAB1, DACT3, DBI, DBNDD2, DDN, DDX25, DENND5A, DESI1, DIP2A, DIXDC1, DLG4,
DLGAP3, DMWD, DNAAF9, DNM3, DOCK9, DOK6, DPY19L1, DSCAML1, DTNA, DYNC1H1, DYNC1LI2, EDIL3, EHD3, ELAPOR2, ELAVL3, ELOVL7, EML2, ENDOD1, ENPP2, ENPP5, ENTREP1, EPAS1, EPB41L1, EPB41L3, EPB41L4B,
EPDR1, EPS15, ERBB4, ETV1, FABP5, FAIM2, FAM131B, FAM13C, FAM168A, FAM171B, FAM81A, FASN, FBXL16, FBXO32, FEZ1, FGFR2, FKBP1A, FMNL2, FNBP1, FSD1L, FZD3, GAS7, GFRA1, GJB1, GLRB,
GNAI1, GNAL, GNAO1, GNG7, GNG8, GPM6B, GPR37, GPRC5B, GPRIN1, GPT2, GRB14, GRIA4, GRIK2, GRM3, GSN, GUK1, HDGFL3, HECTD4, HEPACAM, HID1, HIPK2, HMGCS1, HNRNPH3, HOMER2, HPCAL4,
HS3ST4, HSPH1, HTRA1, IFTAP, IGIP, IGSF11, IGSF9B, IL1RAP, INPP5F, INSC, IQSEC1, ITGB4, ITGB8, JAKMIP2, JCAD, JPH4, KCNA1, KCNA2, KCNA6, KCNAB2, KCNJ10, KCNQ3, KIAA1217, KIAA1549, KIAA1549L,
KIF13B, KIF1A, KIF1B, KIF21A, KIF3C, KIF5A, KIF5B, KIF5C, KIRREL3, KLC1, KLHL2, KNDC1, KSR2, LANCL2, LARP6, LGI3, LLGL1, LMTK3, LPAR1, LRP1B, LRRC4B, LRRC8B, LSAMP, LUZP2, LYNX1,
MAP1A, MAP2, MAP3K13, MAP4, MAP6, MAST3, MBNL2, MECP2, MEGF9, MFSD6, MLIP, MPP2, MTSS2, MTURN, MYO6, MYRF, MZB1, NACAD, NACC2, NALF1, NALF2, NBR1, NCALD, NCAM1, NCAM2,
NCAN, NDRG1, NDRG2, NDUFA13, NDUFB9, NECTIN1, NEDD4, NFASC, NFIB, NFIX, NICN1, NINJ2, NKAIN2, NLGN2, NLGN3, NPDC1, NRBP2, NRSN1, NRXN2, NTRK2, NUDT3, NUDT4, OLIG2, OMG, OPALIN,
OSBPL1A, OTUD7B, OXSR1, PACS2, PAQR4, PCDH9, PCSK1N, PCYT1B, PDE8A, PDK2, PEX5L, PFN2, PHACTR1, PHLPP1, PHYHIPL, PKD2L1, PKNOX2, PKP4, PLAAT3, PLEKHA1, PLEKHB1, PLEKHH1, PLS1, PLXNB1, POU3F3,
PPP1R16B, PPP2R2C, PRICKLE1, PRICKLE2, PRIMA1, PRKACB, PRKD1, PRNP, PROB1, PRR18, PRRT1, PRXL2A, PSD3, PSIP1, PTGDS, PTN, PTPN11, PTPN4, PTPRD, PTPRS, QDPR, R3HDM1, RAB11FIP4, RABGAP1L, RAPGEF4,
RBFOX2, RCAN2, RCBTB1, RFLNB, RFTN2, RHOU, RIMS2, RNF122, RNF13, RNF32, RPRD1A, RTN4, RUSC2, SAMD4A, SC5D, SCCPDH, SCRN1, SELENOW, SEMA6A, SEMA6D, SEMA7A, SEPTIN3, SEPTIN7, SEPTIN8, SERINC5,
SERP2, SESN3, SEZ6L2, SH3GL3, SHANK1, SHISA4, SLC24A2, SLC25A23, SLC25A27, SLC25A4, SLC44A1, SLC48A1, SLC6A1, SMARCC2, SMCO3, SORL1, SORT1, SPOCK1, SPOCK3, SPON1, SPTBN1, SPTBN2, SRCIN1, SRGAP3, SSTR1,
ST18, ST6GAL2, ST8SIA3, STARD13, STK39, STMN1, STOX2, STX1B, STXBP6, SV2A, SVIP, SYT11, SYTL5, TAF9B, TCF20, TCF7L2, TEX2, TMCC1, TMEFF2, TMEM132B, TMEM163, TMEM178B, TMEM229A, TMEM278, TMOD2,
TPPP, TPPP3, TPRN, TRIM2, TRPC5, TTBK2, TTLL7, TTYH1, TTYH2, TUB, TUBA1A, TUBB4A, TULP4, TYRO3, UNC5C, UNC79, USP30, USP46, USP48, VEGFA, WASF3, WDR17, WDR47, YLPM1, YWHAQ,
ZBTB20, ZBTB38, ZCCHC24, ZDHHC17, ZDHHC9, ZFHX4, ZMAT3, ZNF365, ZNF536, ZNF664, ZNF704

Set: GSE210580_3_v_1_rag2_mouse
oligodendrocyte control pair cerebral cortex rag2 sex vs microglia ko pair cerebral cortex rag2 / sex female (RummaGEO, )
Study: GSE210580
Link: https://rummageo.com/term-search?q=GSE210580
